Gene list: Atazanavir (sulfate)_LoVo
Species: Homo sapiens
Database: Harmonizome dataset Tahoe Therapeutics Tahoe 100M Perturbation Atlas
Description: Atazanavir (sulfate) perturbation in LoVo cell line (Tahoe Therapeutics)
Set type: drug perturbation
Association: gene-drug perturbation associations by differential expression of gene following drug perturbation
Measurement: gene expression by RNA-seq

Increased expression (100):
PABPC1 CALB1 FLNB EPS8 FAT1 DSPP THSD4 ITGA6 MSI2 AKAP13 LMO7 ARIH1 LRRFIP1 F3 UBE2H GMDS IL1RAPL1 EZR TJP1 TBC1D8 PELI1 MPRIP LDHA HNRNPA1 GOLGA4
PPP3CA P3H2 EEF1A1 ITPRID2 ESYT2 KRT18 RAP1B PTPRK SLTM OXSR1 KMT2C SLCO1B3 MYO5B RPL3 ANXA11 MED13L FBXO11 LAMA4 PCBP2 SETD5 PTBP3 POTEF ZSWIM6 DSG3 PICALM
SRRM2 RCOR1 LPP CDC42BPA ANKRD17 DIAPH1 TRIM2 NAB1 SND1 KRT8 IGF2BP2 CTBP2 ZCCHC7 LGR5 CSNK1A1 S100A6 ETNK1 SERPINB5 MAML2 SLK AKAP9 COPA MCU PDLIM5 KTN1
P4HA1 MYH9 ZFP36L2 SLMAP GCNT3 SEC31A CLDN4 FGD4 SH3D19 CAV2 VMP1 PTPRB GPBP1 TTC3 SLC35A3 CLIC5 PERP CARMIL1 PHLDA1 CD55 HUWE1 RAPGEF2 ACTN4 PSME4 RIMKLB

Decreased expression (100):
RPLP1 TPT1 GAPDH RPS19 RPL35A RPL26 RPLP2 RPL12 RPS8 RPL34 TMSB10 RPS6 RPS29 RPS23 RPL4 RPL13A TXNRD1 RPLP0 HSP90B1 RPS12 RPL5 RPL36 HSPA5 RPL38 RPS20
RPL32 RPS16 RPS24 RPS27A IER3 RPL19 RPS3 RPS25 RPL23 RPL28 MT2A RPS27 RPL31 RPL37A RPL30 RPL35 RPS13 RPS5 HNRNPH1 RPS4X TNFRSF10B SEMA4B EGR1 RPS21 RPL37
RPL27A FTL NAP1L1 EIF1 KLF6 SLC12A2 RPL8 RIGI PTMA RPL11 RPL9 EEF1D NAMPT RPS11 PARP14 HLA-C ATF4 RPS14 GARS1 SEC61G RPS15 IRF2BP2 TRIM56 NCOA7 ARL6IP1
RPL18 DEK NFKBIZ AGR2 MYL12A HMGB1 ST13 NFE2L2 KLF5 LOC112694756 NIBAN1 ASNS EEF1B2 XAF1 UBB ATXN1 GDF15 SEPTIN7 RAD21 STAT1 PNRC1 MATR3 KDM3A NPR2 RPL6
